Set: Diphenhydramine
Species: Homo sapiens
Database: Enrichr library LINCS L1000 Chem Pert Consensus Sigs
Set type: genes differentially expressed after treatment with a drug or compound
Resource: https://maayanlab.cloud/sigcom-lincs/#/Download

Up-regulated or higher (247):
HSPA13 PVALB TMT1A KPNA6 PPFIA4 PRPF4 KLK11 KIF18B ADAT1 AKAP10 CHRDL1 ENY2 SERPINA3 TWIST1 FADS1 CDV3 CDH2 IARS2 MXRA5 MAPT RHOBTB3 RGS3 OPHN1 CBX3 SPHK1
FOXM1 PLAC8 ATP5ME KRT13 TNS3 NFIC CHAC1 MAT2B CDKN1B SRC SELL NIPSNAP2 SNRPD3 GABRP FZD10 CAV1 TNFSF4 DCT KRT15 TFAP2C NDUFAF3 CCT6A SNX7 CSK KLRG1
NES TSPAN13 OGDH ACTR2 RFC3 S100A10 KIF20A USP13 ITGB1BP1 ATP6V0E2 CBX7 XPO7 EPN2 IRF2 PDE4B DDX17 CAV2 HMGB2 G3BP1 CTBP1 ST6GALNAC2 PCMTD2 ENPP1 EDF1 TGFBR3
NDFIP1 RRS1 RGCC MYBL1 SCUBE2 PPM1H MBD2 TENT5A CTSK SHROOM2 XPNPEP1 CSTA DUOX2 IGFBP4 FAM162A FABP5 RPS6KA3 SCD5 DDX21 TFPI PHLDA1 WDR26 CDKN2C RRM2 TNNC1
TCAF1 E2F2 GCH1 SLC24A3 NSG1 NR4A3 SOX10 CXCL9 DDX3Y EGFL6 VWF CORO1A ARHGAP32 PALMD CTSS SOSTDC1 FMO1 ODAM S100B LY6E DLK1 NOTCH2NLA CHPT1 ADGRG6 TMPRSS11E
TAX1BP1 GPR143 SELENOP OAT PITX1 CTSB RARRES2 EPB41L3 PLCB4 SRPX2 SELENBP1 LUM HNRNPH1 LPIN1 NID1 N4BP2L2 CYP4B1 ATP6V1G1 HAT1 SHMT1 CBFB ANP32E GAS1 ATP6V1A ADGRG2
ZFAND5 IGFBP1 TBC1D9 PMEL RNF144A SLC6A14 EIF1AY TMX4 HBE1 ROPN1B CFH SERPINF1 CXCL13 NUDCD3 LSM5 CYCS CDCA4 TPM4 COL9A2 ARG2 MIA VPS35 NBPF10 CRABP1 INHBE
PKP1 NR4A2 ZNF185 NOL3 MBP SPINK2 APOD DHTKD1 TNFRSF10B EHF HLF HSD17B11 CENPF SUV39H1 GSPT2 ATP1B3 CASP10 CLCA4 CCDC170 IVNS1ABP P2RX7 RAB29 PRRX1 USP9Y GYG2
NLGN4X ADAM28 CREBL2 HEATR1 ARL4A SDCBP ARL6IP1 BEX3 IKZF1 ESR1 KIF4A NUP50 SERPINA5 C1QA PUM2 PHKA1 TRIM44 CHN1 TGFBR2 EPHB2 COX17 CALML3 EIF5 OLFM1 ADGRE1
GTF3A DNAJA3 DLD TMPRSS11D SLC22A3 MMP3 LAPTM4A GREB1 PXDN CRISP3 SLC6A8 ACD SPRR3 CHEK2 VCL ATP1A1 ABCC5 MT2A KDM5D PRKAR1A ADD3 KBTBD2

Down-regulated or lower (245):
TIAM1, ADH5, MTERF3, HEY1, ARPP21, RAB31, HMGA1, POSTN, MMD, ISG15, AKR1C2, POMGNT1, RORA, SMC1A, MICB, SMURF2, GALC, ZNF22, GRAMD2B, TCF4, SETD5, TNFAIP8, TPBG, MFAP3L, GALNT3,
CHPF, LAMP5, GP1BB, GREM1, STT3A, TMC5, GATM, P4HTM, PFKP, PSMD3, CUEDC1, OAS1, CA2, GNA11, TPM2, ALDOB, IPO13, P4HA1, UCHL1, MBOAT7, DHRS2, CD52, DACT1, COL16A1, SNCA,
INPP5A, MEF2C, PDE1A, NOTCH3, SLC38A1, CDC42EP3, ENC1, ADAM9, DST, BTG1, SIDT2, ZEB1, FEZ1, ADIRF, TMEM267, PFKL, ITGA3, SCGB2A2, TNFRSF11B, TSKU, PRUNE2, CAMK2N1, TSPAN1, LIMCH1, RAMP1,
MAGEA3, PPARG, S100P, PALLD, MN1, TXNDC9, IFIH1, AHNAK2, ZNF423, HMGCS2, RGS4, MFAP5, DKK3, TFF3, ARHGAP29, RASGRP1, S100A9, MKNK1, INHBA, PLEK2, TUBB2A, AMIGO2, HBD, RAB20, LRRN3,
GOLGA8A, NUDT9, S100A8, GOLT1B, PTPRG, TRPM4, KAT6B, IFI30, AXL, AQP3, MZB1, TMEM100, PLPP1, EZR, KLF13, AGT, LIMA1, CDH6, KDM3A, PCDH9, PAK1, DNM1L, AKR1C1, CHORDC1, NNMT,
SGMS1, SSBP2, LGALS1, HBB, TSPAN12, SLC1A1, INTS13, GOLM1, IRF7, GAREM1, ASPN, ETNK1, EFR3A, CST3, ID1, MAF, TOX3, PROCR, SNAP25, FLRT3, AGRN, DTX4, DDX10, HLA-DMB, ID4,
TSPYL5, CYP1B1, MAP2K1, NADSYN1, CCN3, IFI6, AGR2, CCND2, ABCC3, DIPK1A, ECI2, TES, CANT1, AHSP, IFIT1, SERPINE2, BAG2, SLAMF1, TNIK, MED24, SPON1, ARAP2, VEGFA, NR3C1, EPHA3,
RCAN2, BDH2, INPP4B, ID3, SCRG1, CNN1, EGLN3, SNCAIP, EFNB2, MYH11, RGS2, TSC22D1, TNFAIP3, COL4A5, SLC4A4, FST, GSDME, GOLIM4, CAPRIN2, DHRS3, LMO4, TGFBI, AP1G2, GRB7, PIGB,
MAL, PLEKHF2, CXCL8, GPRC5A, ABHD3, AKR1B10, SLC35D1, PGGHG, NAV3, BMPR1A, LIPG, SLPI, GSDMB, KRT7, PTGIS, SASH1, EVI2A, NT5E, HTATIP2, PPL, IFI44L, CHD1L, TGFA, APBB2, LAMC2,
CES1, ABLIM1, ADA, SALL1, CHUK, CAMKK2, SOX9, HOXC10, TPSAB1, MICAL2, ELOVL1, SCG5, COL4A6, SYT1, GJA1, PLN, IRF9, IRF8, FBN2, ST14
